# M6A Endogenous Retrovirus Transcripts GSE145309 1

Organism: Mus musculus
Source: Enrichr library RNAseq Automatic GEO Signatures Mouse
Set type: genes differentially expressed between conditions of a GEO RNA-seq study

Up-regulated or higher (250):
2510009E07Rik 2510039O18Rik 3110053B16Rik A430005L14Rik A4galt Aass Abt1 Acsl5 Adgrl2 Agpat4 Ahdc1 Ajuba Akap19 Aldh1a2 Ankrd35 Anpep Apex1 Ar Arhgap42 Arhgef26 Arhgef3 Asb8 Asprv1 Atp10a Atxn7l1
B4galt1 Bach2 Bahcc1 Baiap2 Bcl9l Bcor Bhmt2 Bnc2 Btla Cachd1 Cbr3 Ccdc13 Ccn1 Ccnd1 Ccs Cd109 Cd24a Cd55 Cdc42ep2 Cdca5 Cdhr1 Cers6 Cfl2 Ckap4 Coa7
Crppa Cstf1 Cyp1a1 Cyp1b1 Cyp2j6 Cyp7b1 D17H6S53E Dhrs4 Dmwd Dnajb6 Eef2k Efhb Efnb1 Elf1 Elmo1 En2 Endod1 Epb41l4b Ermp1 Evl Exo1 Eya1 Fam78b Fam89b Fen1
Fnbp1 Frk Fst Fzd2 Gad1 Galnt12 Gja1 Gm38392 Grsf1 Gsto1 Hck Hmgn5 Hnrnph1 Hs6st2 Ifitm1 Igf2bp2 Il13ra1 Ipmk Irgm1 Itgb5 Jmy Kank2 Elk3 Kctd12b Kif26a
Klf3 Klhl13 L3mbtl3 Lclat1 Ldhb Lgals1 Lhfpl2 Lipc Litaf Lix1 Lpl Lxn Lypla1 Man1a2 Map2 Med18 Mfsd1 Mok Mrpl46 Msantd3 Msl1 Mtcl1 Mterf4 Mtss2 Myef2
N4bp3 Nab1 Naip1 Nck2 Nefl Nfe2l2 Ninl Nod1 Nol4l Notum Nr2f2 Nsg2 Nsmaf Ntmt1 Ntn1 Ogfod2 Olfml1 Parp12 Patz1 Pbk Pdgfc Pdzrn4 Peg3 Pfkm Phax
Pias3 Pim2 Pja1 Plbd1 Plekhf1 Plekhg1 Pls3 Pof1b Poglut3 Polr1b Popdc3 Pou6f1 Pramel12 Prickle1 Pkd2 Prpf39 Prr12 Prrt3 Ptk2 Ptpn14 Ptprj Rab38 Retreg2 Rgma Rhob
Rhpn2 Rin2 Rnf125 Ror2 Rpl39l Rpusd2 Rragd Sall4 Scarb2 Serinc5 Setdb1 Sh3rf2 Shroom3 Skp2 Slc12a8 Slc16a9 Slc1a3 Slc27a2 Slc28a1 Slc51a Snai1 Sox4 Spata13 Ssh1 Styxl2
Sulf1 Syce1 Tasor2 Tbc1d10b Tbc1d25 Tbx15 Tcf12 Tcf4 Tdrp Tek Tgfbi Tgfbr3 Timm21 Tmem11 Tmem47 Tmprss5 Tnfrsf19 Tnk2 Tox Tox3 Tpbg Tpst2 Trak1 Trex1 Trim13
Trim26 Trim32 Trim8 Trp53bp1 Tshz1 Tsku Ttc23 Ttll4 Ugdh Uhrf2 Umps Ust Vwa5a Wars2 Zbtb34 Zdhhc1 Zdhhc9 Zfp125 Zfp26 Zfp462 Zfp703 Zfpm2 Zkscan17 Zscan10 Zyg11b

Down-regulated or lower (250):
1700013H16Rik Aars1 Abcb1a Abcg2 Ablim2 Acacb Acad10 Acap1 Acox3 Adamts9 Adcy3 Adgrd1 Adgre5 Adgrl1 Adm2 Afg3l1 Aire Aktip Aldh1b1 Als2cl Aplp1 Arhgef25 Arl4d Arpc4 Arrdc2
Asns Atp6v0d1 Atp6v1f Aup1 B4galnt4 Bcam Bex1 Bex2 Bex4 Bhlhe40 Bin2 Brk1 Bst2 C2cd5 Ca5a Calca Capg Cars1 Casq2 Cbln1 Ccdc92b Cct7 Cd80 Cd84 Cd9
Cdca3 Cdk18 Cdkn1b Cers4 Chmp3 Cimap2 Clgn Clip4 Cmklr1 Cnn2 Col13a1 Col18a1 Copg2 Coro6 Coxfa4l2 Cripto Crispld2 Csrp2 Cxcl15 Cyct Dera Des Dguok Dnajc22 Dusp9
Egfl7 Elmod2 Entpd5 Eomes Eps8l2 Etv4 Extl1 Ezh2 Fah Fam234b Fblim1 Fgf10 Fgf11 Fhl1 Fkbp4 Fkbp5 Flot2 Foxp4 Foxred2 Fsd1 Fxyd6 GM21962 Gm42669 Gm42927 Gm45038
Gmfg Gng3 Gnpat Grb7 Grhl3 Grid2 Grina Gstm4 Gstp2 Hdhd5 Herc3 Hip1r Hk2 Hmox1 Hpn Ifit1bl2 Ift56 Isy1 Isyna1 Itga3 Jam2 Jdp2 Kdelr3 Kirrel2 Klc3
Krt42 Krt8 Llgl2 Lrrc2 M6pr Macroh2a2 Mad2l1 Mad2l2 Manba Mapt Mef2b Mgarp Misp Morc1 Mthfd2 Mtmr14 Mturn Myl7 Myof Ncapd2 Ndrg2 Nmnat2 Nodal Nova2 Nphp4
Nphs1 Nr2c2ap Nup93 Osbpl10 Padi2 Padi3 Padi4 Palm Palm3 Parvb Pcolce2 Pcsk9 Pcyox1 Pdgfrl Pecam1 Pfkp Pianp Pimreg Pitx2 Pkd2l1 Pla2g1b Plagl1 Plekha8 Plppr2 Pls1
Pltp Plxdc1 Pmepa1 Pole4 Ppm1j Primpol Prmt7 Prph Prrg3 Ptgs1 Rab6b Rab7 Rac2 Rad23a Rap1gap Rhoc Rimkla Rnf17 S100a1 Cabp1 Scly Scube3 Septin1 Sfxn5 Shkbp1
Shmt2 Slc11a1 Slc25a13 Slc29a4 Slc2a3 Slc38a1 Slc3a2 Slc4a8 Slc68a1 Slc7a7 Smad9 Smarca1 Smarcd3 Snd1 Snhg11 Sohlh2 Specc1 Spry2 Spsb1 Sptbn4 Srrm4 Stac2 Suclg1 Sult4a1 Svip
Sycp3 Tbx3 Tdgf1-ps1 Tead4 Tekt1 Tex261 Tjp3 Tle5 Tm9sf5 Tnk1 Tpm4 Tprkb Trappc6a Trim63 Tspan15 Tspan33 Tspan9 Tuba3a Txnip Uba3 Upp1 Vsig10 Xlr5a Zc3hc1 Zyx

Study: GSE145309
